# CPC005 PC3 6H-isoxsuprine hydrochloride-10.0

Organism: Homo sapiens
Source: Enrichr library LINCS L1000 Chem Pert
Set type: genes differentially expressed after treatment with a drug or compound
Resource: https://clue.io/

Up-regulated or higher (28):
- KIAA0319L (KIAA0319 like)
- NRSN2 (neurensin 2)
- CORO1A (coronin 1A)
- PMPCA (peptidase, mitochondrial processing subunit alpha)
- RASA1 (RAS p21 protein activator 1)
- HUS1 (HUS1 checkpoint clamp component)
- ETF1 (eukaryotic translation termination factor 1)
- ATP6V1C1 (ATPase H+ transporting V1 subunit C1)
- NHLRC2 (NHL repeat containing 2)
- ADRB3 (adrenoceptor beta 3)
- NRTN (neurturin)
- PTK2B (protein tyrosine kinase 2 beta)
- BMAL1 (basic helix-loop-helix ARNT like 1)
- CCDC33 (coiled-coil domain containing 33)
- NR4A3 (nuclear receptor subfamily 4 group A member 3)
- PDE4DIP (phosphodiesterase 4D interacting protein)
- HUNK (hormonally up-regulated Neu-associated kinase)
- COL4A3 (collagen type IV alpha 3 chain)
- ST3GAL6 (ST3 beta-galactoside alpha-2,3-sialyltransferase 6)
- PHKB (phosphorylase kinase regulatory subunit beta)
- NR0B1 (nuclear receptor subfamily 0 group B member 1)
- FBXO21 (F-box protein 21)
- GAPVD1 (GTPase activating protein and VPS9 domains 1)
- NR0B2 (nuclear receptor subfamily 0 group B member 2)
- CRYGC (crystallin gamma C)
- CCDC144A (coiled-coil domain containing 144A)
- PTPRF (protein tyrosine phosphatase receptor type F)
- CXCL2 (C-X-C motif chemokine ligand 2)

Down-regulated or lower (7):
C2, DUT, CNPPD1, ARHGAP28, ASS1, PUM2, SLC5A6
